Organism: Homo sapiens
Source: Enrichr library SysMyo Muscle Gene Sets
Set type: genes differentially expressed in disease samples or models against controls
Resource: http://sys-myo.rhcloud.com/

Up-regulated or higher (100):
- SH3BP4 (SH3 domain binding protein 4)
- OLFML2B (olfactomedin like 2B)
- CCNB1IP1 (cyclin B1 interacting protein 1)
- LINC01133 (long independently transcribed non-coding RNA 1133)
- NID2 (nidogen 2)
- MORC4 (MORC family CW-type zinc finger 4)
- COL8A1 (collagen type VIII alpha 1 chain)
- SEPTIN11 (septin 11)
- PTPN13 (protein tyrosine phosphatase non-receptor type 13)
- PLXND1 (plexin D1)
- IGFBP3 (insulin like growth factor binding protein 3)
- TUBA4A (tubulin alpha 4a)
- AK5 (adenylate kinase 5)
- CYBRD1 (cytochrome b reductase 1)
- SCN9A (sodium voltage-gated channel alpha subunit 9)
- THY1 (Thy-1 cell surface antigen)
- TMEM119 (transmembrane protein 119)
- ADAMTS15 (ADAM metallopeptidase with thrombospondin type 1 motif 15)
- GAREM1 (GRB2 associated regulator of MAPK1 subtype 1)
- JAZF1 (JAZF zinc finger 1)
- PLEKHF1 (pleckstrin homology and FYVE domain containing 1)
- NOTCH3 (notch receptor 3)
- DSP (desmoplakin)
- RP11-727F15.11
- TLCD2 (TLC domain containing 2)
- ALG1 (ALG1 chitobiosyldiphosphodolichol beta-mannosyltransferase)
- CMKLR1 (chemerin chemokine-like receptor 1)
- RP11-172H24.4
- PBX1 (PBX homeobox 1)
- PSAT1 (phosphoserine aminotransferase 1)
- CLEC11A (C-type lectin domain containing 11A)
- LTBP2 (latent transforming growth factor beta binding protein 2)
- AEBP1 (AE binding protein 1)
- SLC66A1LP (solute carrier family 66 member 1 like, pseudogene)
- LAMB1 (laminin subunit beta 1)
- CORO2B (coronin 2B)
- OLFML2A (olfactomedin like 2A)
- MXRA8 (matrix remodeling associated 8)
- EGR2 (early growth response 2)
- AXL (AXL receptor tyrosine kinase)
- GLIPR2 (GLI pathogenesis related 2)
- KCND2 (potassium voltage-gated channel subfamily D member 2)
- PHGDH (phosphoglycerate dehydrogenase)
- CRLF1 (cytokine receptor like factor 1)
- CARD10 (caspase recruitment domain family member 10)
- TENM2 (teneurin transmembrane protein 2)
- FLNA (filamin A)
- COL18A1 (collagen type XVIII alpha 1 chain)
- PRSS12 (serine protease 12)
- MACIR (macrophage immunometabolism regulator)
- HNRNPCL1 (heterogeneous nuclear ribonucleoprotein C like 1)
- COL21A1 (collagen type XXI alpha 1 chain)
- ANXA2 (annexin A2)
- PMP22 (peripheral myelin protein 22)
- TRIB3 (tribbles pseudokinase 3)
- PABPC1P3 (poly(A) binding protein cytoplasmic 1 pseudogene 3)
- RAB11FIP1 (RAB11 family interacting protein 1)
- ADCY7 (adenylate cyclase 7)
- AHNAK (AHNAK nucleoprotein)
- CCN2 (cellular communication network factor 2)
- CD302 (CD302 molecule)
- SPRY1 (sprouty RTK signaling antagonist 1)
- RP11-108M9.4
- RECK (reversion inducing cysteine rich protein with kazal motifs)
- ACOX2 (acyl-CoA oxidase 2)
- MSTN (myostatin)
- DAAM2 (dishevelled associated activator of morphogenesis 2)
- ECM2 (extracellular matrix protein 2)
- AGA (aspartylglucosaminidase)
- S100A2 (S100 calcium binding protein A2)
- PLXDC1 (plexin domain containing 1)
- ITGB5 (integrin subunit beta 5)
- TMEM47 (transmembrane protein 47)
- TMEM178A (transmembrane protein 178A)
- SNHG19 (small nucleolar RNA host gene 19)
- NDRG3 (NDRG family member 3)
- MFAP2 (microfibril associated protein 2)
- SLC25A20 (solute carrier family 25 member 20)
- TSPAN5 (tetraspanin 5)
- SOX4 (SRY-box transcription factor 4)
- TAGLN (transgelin)
- CC2D2A (coiled-coil and C2 domain containing 2A)
- UNC5B (unc-5 netrin receptor B)
- HSPA2 (heat shock protein family A (Hsp70) member 2)
- MTARC2 (mitochondrial amidoxime reducing component 2)
- NAV1 (neuron navigator 1)
- SCG2 (secretogranin II)
- FHL2 (four and a half LIM domains 2)
- TXNIP (thioredoxin interacting protein)
- MAN2A1 (mannosidase alpha class 2A member 1)
- TLN2 (talin 2)
- SDC2 (syndecan 2)
- CSPG4 (chondroitin sulfate proteoglycan 4)
- SORBS2 (sorbin and SH3 domain containing 2)
- EFNB2 (ephrin B2)
- IFT52 (intraflagellar transport 52)
- PCSK5 (proprotein convertase subtilisin/kexin type 5)
- PRSS23 (serine protease 23)
- SUMF1 (sulfatase modifying factor 1)
- PYCARD (PYD and CARD domain containing)

Gene set: MGS593 Human myotube TNF alpha plus IL 1 beta stimulation v healthy E-MEXP-3761
Study: E-MEXP-3761
